Set: CRCGN009_HEPG2_24H:L11
Species: Homo sapiens
Database: Harmonizome dataset Carcinogenome Chemical Perturbation Carcinogenicity Signatures
Description: 4,4'-thiobis(6-tert-butyl-m-cresol) 2.5 um perturbation at 24 h in HEPG2 (Carcinogenome)
Set type: small molecule perturbation
Association: gene-small molecule perturbation associations by differential expression of gene following small molecule perturbation
Measurement: gene expression by L1000 assay

Increased expression (29):
- P4HTM (prolyl 4-hydroxylase, transmembrane)
- IDE (insulin degrading enzyme)
- SQOR (sulfide quinone oxidoreductase)
- AMDHD2 (amidohydrolase domain containing 2)
- GPER1 (G protein-coupled estrogen receptor 1)
- MSRA (methionine sulfoxide reductase A)
- NUDT9 (nudix hydrolase 9)
- CHMP6 (charged multivesicular body protein 6)
- MYLK (myosin light chain kinase)
- RELB (RELB proto-oncogene, NF-kB subunit)
- RRS1 (regulator of ribosome synthesis 1)
- MAP7 (microtubule associated protein 7)
- SNX7 (sorting nexin 7)
- GATA2 (GATA binding protein 2)
- ABHD6 (abhydrolase domain containing 6, acylglycerol lipase)
- HLA-DMA (major histocompatibility complex, class II, DM alpha)
- PRKCH (protein kinase C eta)
- DYNLT3 (dynein light chain Tctex-type 3)
- GRWD1 (glutamate rich WD repeat containing 1)
- TIAM1 (TIAM Rac1 associated GEF 1)
- CEMIP2 (cell migration inducing hyaluronidase 2)
- JADE2 (jade family PHD finger 2)
- EIF4EBP1 (eukaryotic translation initiation factor 4E binding protein 1)
- ZNF589 (zinc finger protein 589)
- SIRT3 (sirtuin 3)
- ADGRG1 (adhesion G protein-coupled receptor G1)
- PCK2 (phosphoenolpyruvate carboxykinase 2, mitochondrial)
- GDPD5 (glycerophosphodiester phosphodiesterase domain containing 5)
- TBC1D31 (TBC1 domain family member 31)

Decreased expression (36):
- LDHD (lactate dehydrogenase D)
- CCNB2 (cyclin B2)
- FGFR4 (fibroblast growth factor receptor 4)
- KDM3A (lysine demethylase 3A)
- FASTKD5 (FASTK mitochondrial RNA regulator 5)
- DNM1L (dynamin 1L)
- CCDC86 (coiled-coil domain containing 86)
- PCNA (proliferating cell nuclear antigen)
- ZNF586 (zinc finger protein 586)
- EGF (epidermal growth factor)
- ACOT9 (acyl-CoA thioesterase 9)
- CDKN1B (cyclin dependent kinase inhibitor 1B)
- UGDH (UDP-glucose 6-dehydrogenase)
- ADI1 (acireductone dioxygenase 1)
- IARS2 (isoleucyl-tRNA synthetase 2, mitochondrial)
- GOLT1B (golgi transport 1B)
- ZMIZ1 (zinc finger MIZ-type containing 1)
- FHL2 (four and a half LIM domains 2)
- TCTN1 (tectonic family member 1)
- HMGCS1 (3-hydroxy-3-methylglutaryl-CoA synthase 1)
- PEG10 (paternally expressed 10)
- SLC7A5 (solute carrier family 7 member 5)
- PGM1 (phosphoglucomutase 1)
- CHMP4B (charged multivesicular body protein 4B)
- TARBP1 (tRNA guanosine 2 -O-methyltransferase TARBP1)
- MAPK13 (mitogen-activated protein kinase 13)
- CTNND1 (catenin delta 1)
- HERPUD1 (homocysteine inducible ER protein with ubiquitin like domain 1)
- GNAS (GNAS complex locus)
- TRAPPC6A (trafficking protein particle complex subunit 6A)
- TM9SF2 (transmembrane 9 superfamily member 2)
- ZNF135 (zinc finger protein 135)
- TLR4 (toll like receptor 4)
- MAP4K4 (mitogen-activated protein kinase kinase kinase kinase 4)
- HSPA8 (heat shock protein family A (Hsp70) member 8)
- TCF21 (transcription factor 21)
